Pravastatin (sodium)_NCI-H596
Homo sapiens, Harmonizome dataset Tahoe Therapeutics Tahoe 100M Perturbation Atlas

Pravastatin (sodium) perturbation in NCI-H596 cell line (Tahoe Therapeutics)

Set type: drug perturbation
Association: gene-drug perturbation associations by differential expression of gene following drug perturbation
Measurement: gene expression by RNA-seq

Increased expression (100):
- MT2A (metallothionein 2A)
- PGK1 (phosphoglycerate kinase 1)
- UBC (ubiquitin C)
- PNISR (PNN interacting serine and arginine rich protein)
- UBA6 (ubiquitin like modifier activating enzyme 6)
- GARS1 (glycyl-tRNA synthetase 1)
- PRRC2C (proline rich coiled-coil 2C)
- SQSTM1 (sequestosome 1)
- CTNNA1 (catenin alpha 1)
- OGA (O-GlcNAcase)
- TEAD1 (TEA domain transcription factor 1)
- BIRC6 (baculoviral IAP repeat containing 6)
- ZFAND3 (zinc finger AN1-type containing 3)
- RUNX1 (RUNX family transcription factor 1)
- TM9SF3 (transmembrane 9 superfamily member 3)
- NAP1L1 (nucleosome assembly protein 1 like 1)
- NAMPT (nicotinamide phosphoribosyltransferase)
- GFPT1 (glutamine--fructose-6-phosphate transaminase 1)
- SBF2 (SET binding factor 2)
- BNIP3L (BCL2 interacting protein 3 like)
- FTL (ferritin light chain)
- ESYT2 (extended synaptotagmin 2)
- MKLN1 (muskelin 1)
- RPS8 (ribosomal protein S8)
- PTPRJ (protein tyrosine phosphatase receptor type J)
- FRYL (FRY like transcription coactivator)
- GRB10 (growth factor receptor bound protein 10)
- HNRNPA2B1 (heterogeneous nuclear ribonucleoprotein A2/B1)
- RPS3 (ribosomal protein S3)
- CANX (calnexin)
- PHF20 (PHD finger protein 20)
- RPL37A (ribosomal protein L37a)
- RPL7 (ribosomal protein L7)
- CTNND1 (catenin delta 1)
- TXNRD1 (thioredoxin reductase 1)
- TBC1D22A (TBC1 domain family member 22A)
- TTC3 (tetratricopeptide repeat domain 3)
- PUM1 (pumilio RNA binding family member 1)
- RBPJ (recombination signal binding protein for immunoglobulin kappa J region)
- RPS12 (ribosomal protein S12)
- RABGEF1 (RAB guanine nucleotide exchange factor 1)
- CUL3 (cullin 3)
- HNRNPU (heterogeneous nuclear ribonucleoprotein U)
- HSP90B1 (heat shock protein 90 beta family member 1)
- GNAS (GNAS complex locus)
- MMAB (metabolism of cobalamin associated B)
- PPP2R2A (protein phosphatase 2 regulatory subunit Balpha)
- CTNNB1 (catenin beta 1)
- RIOK3 (RIO kinase 3)
- NCOR1 (nuclear receptor corepressor 1)
- PPFIA1 (PPFI scaffold protein A1)
- EEF1G (eukaryotic translation elongation factor 1 gamma)
- ENO1 (enolase 1)
- SETD5 (SET domain containing 5)
- LRBA (LPS responsive beige-like anchor protein)
- PTPRF (protein tyrosine phosphatase receptor type F)
- ELL2 (elongation factor for RNA polymerase II 2)
- CYRIB (CYFIP related Rac1 interactor B)
- BHLHE40 (basic helix-loop-helix family member e40)
- HNRNPH1 (heterogeneous nuclear ribonucleoprotein H1)
- SPAG9 (sperm associated antigen 9)
- ERC1 (ELKS/RAB6-interacting/CAST family member 1)
- RABGAP1 (RAB GTPase activating protein 1)
- TRIO (trio Rho guanine nucleotide exchange factor)
- RPS6 (ribosomal protein S6)
- PRELID2 (PRELI domain containing 2)
- SFTPA2 (surfactant protein A2)
- PSMD14 (proteasome 26S subunit, non-ATPase 14)
- UBE2E1 (ubiquitin conjugating enzyme E2 E1)
- ZNF638 (zinc finger protein 638)
- ZNF207 (zinc finger protein 207)
- WDR45B (WD repeat domain 45B)
- RPL9 (ribosomal protein L9)
- FTH1 (ferritin heavy chain 1)
- AHNAK (AHNAK nucleoprotein)
- PDE10A (phosphodiesterase 10A)
- FHIP1A (FHF complex subunit HOOK interacting protein 1A)
- PDE4D (phosphodiesterase 4D)
- RLF (RLF zinc finger)
- DNAJC5 (DnaJ heat shock protein family (Hsp40) member C5)
- APP (amyloid beta precursor protein)
- MSI2 (musashi RNA binding protein 2)
- EIF3A (eukaryotic translation initiation factor 3 subunit A)
- MARCHF6 (membrane associated ring-CH-type finger 6)
- SPTBN1 (spectrin beta, non-erythrocytic 1)
- TENT2 (terminal nucleotidyltransferase 2)
- ERBIN (erbb2 interacting protein)
- SLC2A3 (solute carrier family 2 member 3)
- ELF2 (E74 like ETS transcription factor 2)
- PUM2 (pumilio RNA binding family member 2)
- NCKAP1 (NCK associated protein 1)
- IST1 (IST1 factor associated with ESCRT-III)
- HSP90AA1 (heat shock protein 90 alpha family class A member 1)
- KDM3A (lysine demethylase 3A)
- RICTOR (RPTOR independent companion of MTOR complex 2)
- P4HB (prolyl 4-hydroxylase subunit beta)
- RNF145 (ring finger protein 145)
- P4HA1 (prolyl 4-hydroxylase subunit alpha 1)
- CALR (calreticulin)
- TPI1 (triosephosphate isomerase 1)

Decreased expression (100):
- IGF2 (insulin like growth factor 2)
- VIM (vimentin)
- CD55 (CD55 molecule (Cromer blood group))
- ERO1A (endoplasmic reticulum oxidoreductase 1 alpha)
- GAPDH (glyceraldehyde-3-phosphate dehydrogenase)
- EGFR (epidermal growth factor receptor)
- MYO1E (myosin IE)
- PLCB1 (phospholipase C beta 1)
- INHBA (inhibin subunit beta A)
- SERPINE1 (serpin family E member 1)
- EXT1 (exostosin glycosyltransferase 1)
- LRP1B (LDL receptor related protein 1B)
- COL1A1 (collagen type I alpha 1 chain)
- MAML3 (mastermind like transcriptional coactivator 3)
- HMGA2 (high mobility group AT-hook 2)
- MMP1 (matrix metallopeptidase 1)
- BPTF (bromodomain PHD finger transcription factor)
- NALF1 (NALCN channel auxiliary factor 1)
- LAMB3 (laminin subunit beta 3)
- RORA (RAR related orphan receptor A)
- NPEPPS (aminopeptidase puromycin sensitive)
- MDGA2 (MAM domain containing glycosylphosphatidylinositol anchor 2)
- AKAP13 (A-kinase anchoring protein 13)
- GPC6 (glypican 6)
- VMP1 (vacuole membrane protein 1)
- COL6A3 (collagen type VI alpha 3 chain)
- PRKCA (protein kinase C alpha)
- MAGI2 (membrane associated guanylate kinase, WW and PDZ domain containing 2)
- AKAP12 (A-kinase anchoring protein 12)
- IFIT2 (interferon induced protein with tetratricopeptide repeats 2)
- FN1 (fibronectin 1)
- ANKRD12 (ankyrin repeat domain 12)
- STC1 (stanniocalcin 1)
- CNOT2 (CCR4-NOT transcription complex subunit 2)
- ATP13A3 (ATPase 13A3)
- TNNC1 (troponin C1, slow skeletal and cardiac type)
- NCOA3 (nuclear receptor coactivator 3)
- RPL34 (ribosomal protein L34)
- AKT3 (AKT serine/threonine kinase 3)
- MAML2 (mastermind like transcriptional coactivator 2)
- DDX1 (DEAD-box helicase 1)
- PPP3CA (protein phosphatase 3 catalytic subunit alpha)
- ZBTB20 (zinc finger and BTB domain containing 20)
- ZCCHC7 (zinc finger CCHC-type containing 7)
- RTN4 (reticulon 4)
- CHD9 (chromodomain helicase DNA binding protein 9)
- DCBLD2 (discoidin, CUB and LCCL domain containing 2)
- ITGA6 (integrin subunit alpha 6)
- JMJD1C (jumonji domain containing 1C)
- GPHN (gephyrin)
- NDRG1 (N-myc downstream regulated 1)
- SYAP1 (synapse associated protein 1)
- NF1 (neurofibromin 1)
- SMYD3 (SET and MYND domain containing 3)
- TPST1 (tyrosylprotein sulfotransferase 1)
- TPT1 (tumor protein, translationally-controlled 1)
- SEMA4B (semaphorin 4B)
- GCLC (glutamate-cysteine ligase catalytic subunit)
- PTK2 (protein tyrosine kinase 2)
- MACF1 (microtubule actin crosslinking factor 1)
- LAMA4 (laminin subunit alpha 4)
- RAP1B (RAP1B, member of RAS oncogene family)
- GPRC5A (G protein-coupled receptor class C group 5 member A)
- ZMYM2 (zinc finger MYM-type containing 2)
- RNF213 (ring finger protein 213)
- ATXN1 (ataxin 1)
- IGF2BP2 (insulin like growth factor 2 mRNA binding protein 2)
- KDM4C (lysine demethylase 4C)
- SLC38A1 (solute carrier family 38 member 1)
- GNPDA1 (glucosamine-6-phosphate deaminase 1)
- TBC1D5 (TBC1 domain family member 5)
- RERE (arginine-glutamic acid dipeptide repeats)
- ARIH1 (ariadne RBR E3 ubiquitin protein ligase 1)
- EFNA5 (ephrin A5)
- RPS24 (ribosomal protein S24)
- CLTC (clathrin heavy chain)
- ROBO2 (roundabout guidance receptor 2)
- GBE1 (1,4-alpha-glucan branching enzyme 1)
- NKD1 (NKD inhibitor of Wnt signaling pathway 1)
- LUC7L3 (LUC7 like 3 pre-mRNA splicing factor)
- RPL35A (ribosomal protein L35a)
- RPS23 (ribosomal protein S23)
- IER3 (immediate early response 3)
- MARK3 (microtubule affinity regulating kinase 3)
- MCL1 (MCL1 apoptosis regulator, BCL2 family member)
- HSPA5 (heat shock protein family A (Hsp70) member 5)
- NFAT5 (nuclear factor of activated T cells 5)
- TOP1 (DNA topoisomerase I)
- CADM1 (cell adhesion molecule 1)
- MAP4K4 (mitogen-activated protein kinase kinase kinase kinase 4)
- PHC2 (polyhomeotic homolog 2)
- PTPN12 (protein tyrosine phosphatase non-receptor type 12)
- EGR1 (early growth response 1)
- NEDD4L (NEDD4 like E3 ubiquitin protein ligase)
- SEPTIN9 (septin 9)
- CXCL8 (C-X-C motif chemokine ligand 8)
- RAD51B (RAD51 paralog B)
- ACTR2 (actin related protein 2)
- HNRNPC (heterogeneous nuclear ribonucleoprotein C)
- ACTG1 (actin gamma 1)
